Organism: Homo sapiens
Source: CM4AI KOLF21J CRISPRi Gene Perturbation Atlas, Harmonizome

Up-regulated genes (200):
ABCC11, ACADL, ACOT1, ACR, ALKAL1, APOC2, AQP1, ARHGAP36, ARHGEF3, ARL14EPL, ART1, BEND2, BICD2, C18orf63, C20orf204, C3AR1, C4BPA, C4orf17, C6orf58, CACNG3, CALR, CAMK2A, CARNS1, CBX8, CCR4,
CD209, CFAP126, CFH, CFHR4, CIMIP2C, CLCNKA, CLRN1, CLXN, CNTNAP4, CPA3, CRH, CSNK2B, CTSF, CXorf65, DAB1, DEFB107A, DENND1C, DERPC, DHRS9, DMC1, DNAJC27, DPM1, DRD3, DTX2, ERAP1,
ERH, FAM193A, FCN3, FEM1B, FFAR4, FGF17, FGFBP1, FUT6, FYRD1, GABRD, GBP4, GJB5, GLYCTK, GOLGA6D, GOLGA8N, GPAT2, GPR149, GPR26, GPR63, GRAP2, GRXCR1, GTF2H2, H4C12, HHLA2, HMGB2,
HMGB3, HORMAD2, HPGDS, HSPA6, HSPB7, IFITM10, IFNGR1, IFT46, IL37, INSM1, ITGB2, KANSL2, KBTBD7, KRT3, LGALS4, LMBRD1, LOC107986837, LRRC10B, LRRC56, LRRN4CL, LY6K, LYPD5, MACO1, MAEL, MAGEB1,
MAMLD1, MGAM2, MKRN3, MMP7, MPO, MRPL19, MRPL51, MRPL52, MRPS22, MSLN, MYF5, MYMK, NAGA, NANOS3, NCF1, NDUFA2, NLRP12, NME1, NNMT, NOL9, NRGN, NT5C1B, NXPE1, OR4M2, OR5B2,
OR6B1, OR9Q1, OTOA, OTOP1, PDYN, PHF24, PINK1, PLEKHG6, PMCH, PMF1, PPDPFL, PRB1, PRSS55, PTP4A1, PTPRF, R3HDML, RASSF10, RAX2, RNASE11, RPL39L, RSKR, RSL1D1, RSPH10B, SASH3, SCN2B,
SERPINB8, SFTPB, SIX6, SLC22A16, SLC25A41, SLC27A5, SLC28A2, SLC39A8, SLC6A5, SMIM35, SOST, SPATA31A1, SPATA31A6, SPATA46, SPDYC, SPINK6, STRC, STX11, SULT1A4, SULT2A1, SVOP, TAF9B, TESPA1, TEX35, TGM1,
TLR10, TM4SF1, TMCC3, TMDD1, TMEM121, TMEM156, TMEM169, TNNI1, TP53TG5, TREX2, TUBA3E, UBE2K, UROC1, UTS2, WDR38, WDR97, XAF1, ZMYND12, ZNF132, ZNF253, ZNF416, ZNF460, ZNF575, ZNF726, ZPBP

Silenced gene: DNASE2B
